# BRD-K29395450_PIK-93_HA1E_24_h_3.33_um

Organism: Homo sapiens
Source: Harmonizome dataset LINCS L1000 CMAP Signatures of Differentially Expressed Genes for Small Molecules
Set type: small molecule perturbation
Association: gene-small molecule associations by differential expression of gene following small molecule perturbation
Measurement: gene expression by L1000 assay

Increased expression (62):
IRS2, SLC1A1, JADE2, HOPX, BRD8, RPS6KA5, ADRB2, ARL4C, ABCA8, CALML3, DHFR, MMP2, CTSK, ACACB, HOXA5, DCN, CD44, COL6A3, PPP3CA, LHFPL6, KANK2, 1060P11.3, CD99, DMBT1, RAB13,
ETV1, NELL2, NUSAP1, BTN3A2, CALHM2, KLF4, SCML1, IFI16, TMSB15A, MAFB, LYVE1, TFPI, MAP3K5, CXCL14, SPINK2, CD52, CAMK2N1, VNN1, TSC22D1, LDB2, IL2RB, ITGBL1, CDKN2A, CPS1, COL3A1,
TCEA2, CLEC3B, GSTZ1, FLRT2, CFD, DUSP6, N4BP2L1, DPYD, BCHE, DPYSL2, WDTC1, MME

Decreased expression (52):
- ACKR3 (atypical chemokine receptor 3)
- AGT (angiotensinogen)
- ALB (albumin)
- CCL2 (C-C motif chemokine ligand 2)
- CCL20 (C-C motif chemokine ligand 20)
- CD24 (CD24 molecule)
- CFLAR (CASP8 and FADD like apoptosis regulator)
- CHD7 (chromodomain helicase DNA binding protein 7)
- CLDN8 (claudin 8)
- COL9A3 (collagen type IX alpha 3 chain)
- CTSZ (cathepsin Z)
- CXCL8 (C-X-C motif chemokine ligand 8)
- CXCR4 (C-X-C motif chemokine receptor 4)
- DDIT4 (DNA damage inducible transcript 4)
- DHRS2 (dehydrogenase/reductase 2)
- DLK1 (delta like non-canonical Notch ligand 1)
- EGF (epidermal growth factor)
- FEZ1 (fasciculation and elongation protein zeta 1)
- FKBP14 (FKBP prolyl isomerase 14)
- GLS (glutaminase)
- GPC3 (glypican 3)
- GPI (glucose-6-phosphate isomerase)
- ICAM1 (intercellular adhesion molecule 1)
- IGFBP3 (insulin like growth factor binding protein 3)
- INSIG1 (insulin induced gene 1)
- KRT23 (keratin 23)
- LEF1 (lymphoid enhancer binding factor 1)
- LTF (lactotransferrin)
- LYZ (lysozyme)
- MCAM (melanoma cell adhesion molecule)
- MMP10 (matrix metallopeptidase 10)
- NES (nestin)
- NFKBIA (NFKB inhibitor alpha)
- NRCAM (neuronal cell adhesion molecule)
- ODC1 (ornithine decarboxylase 1)
- ORM1 (orosomucoid 1)
- PDLIM4 (PDZ and LIM domain 4)
- PDXK (pyridoxal kinase)
- PFKFB3 (6-phosphofructo-2-kinase/fructose-2,6-biphosphatase 3)
- RAB11FIP1 (RAB11 family interacting protein 1)
- RELB (RELB proto-oncogene, NF-kB subunit)
- RHOB (ras homolog family member B)
- SATB1 (SATB homeobox 1)
- SERPINA5 (serpin family A member 5)
- SLC19A2 (solute carrier family 19 member 2)
- SLC2A1 (solute carrier family 2 member 1)
- SLC2A6 (solute carrier family 2 member 6)
- SLC39A14 (solute carrier family 39 member 14)
- SQLE (squalene epoxidase)
- STC2 (stanniocalcin 2)
- TNFAIP3 (TNF alpha induced protein 3)
- TUBB2A (tubulin beta 2A class IIa)
